Organism: Homo sapiens
Source: Enrichr library LINCS L1000 Chem Pert
Set type: genes differentially expressed after treatment with a drug or compound
Resource: https://clue.io/

Up-regulated or higher (95):
- HAVCR1 (hepatitis A virus cellular receptor 1)
- RENBP (renin binding protein)
- CTF1 (cardiotrophin 1)
- MICALL1 (MICAL like 1)
- CCL5 (C-C motif chemokine ligand 5)
- ELK4 (ETS transcription factor ELK4)
- GYS1 (glycogen synthase 1)
- FDFT1 (farnesyl-diphosphate farnesyltransferase 1)
- EHMT1 (euchromatic histone lysine methyltransferase 1)
- GPR107 (G protein-coupled receptor 107)
- REG1CP (regenerating family member 1 gamma, pseudogene)
- PTK2B (protein tyrosine kinase 2 beta)
- TLCD3A (TLC domain containing 3A)
- GYPA (glycophorin A (MNS blood group))
- CLEC4A (C-type lectin domain family 4 member A)
- EDA (ectodysplasin A)
- CFH (complement factor H)
- CACNG5 (calcium voltage-gated channel auxiliary subunit gamma 5)
- AGO1 (argonaute RISC component 1)
- RAC2 (Rac family small GTPase 2)
- CTSG (cathepsin G)
- CYB5B (cytochrome b5 type B)
- AASS (aminoadipate-semialdehyde synthase)
- GRIK1 (glutamate ionotropic receptor kainate type subunit 1)
- CASC3 (CASC3 exon junction complex subunit)
- CAMK2G (calcium/calmodulin dependent protein kinase II gamma)
- GPER1 (G protein-coupled estrogen receptor 1)
- MYG1 (MYG1 exonuclease)
- NOTCH1 (notch receptor 1)
- MAMLD1 (mastermind like domain containing 1)
- CCDC59 (coiled-coil domain containing 59)
- H2BC8 (H2B clustered histone 8)
- GART (phosphoribosylglycinamide formyltransferase, phosphoribosylglycinamide synthetase, phosphoribosylaminoimidazole synthetase)
- CCR9 (C-C motif chemokine receptor 9)
- TBC1D9B (TBC1 domain family member 9B)
- AP2S1 (adaptor related protein complex 2 subunit sigma 1)
- NR1I2 (nuclear receptor subfamily 1 group I member 2)
- C1QA (complement C1q A chain)
- ELAC2 (elaC ribonuclease Z 2)
- COLQ (collagen like tail subunit of asymmetric acetylcholinesterase)
- IKBKB (inhibitor of nuclear factor kappa B kinase subunit beta)
- DKK3 (dickkopf Wnt signaling pathway inhibitor 3)
- CHRNG (cholinergic receptor nicotinic gamma subunit)
- SPAG7 (sperm associated antigen 7)
- PPCDC (phosphopantothenoylcysteine decarboxylase)
- INPP5D (inositol polyphosphate-5-phosphatase D)
- CSF3R (colony stimulating factor 3 receptor)
- C1QB (complement C1q B chain)
- ASAP2 (ArfGAP with SH3 domain, ankyrin repeat and PH domain 2)
- ACTL8 (actin like 8)
- RELB (RELB proto-oncogene, NF-kB subunit)
- VWA7 (von Willebrand factor A domain containing 7)
- ARHGAP28 (Rho GTPase activating protein 28)
- ABCF2 (ATP binding cassette subfamily F member 2)
- GZMA (granzyme A)
- CHD5 (chromodomain helicase DNA binding protein 5)
- ADAM11 (ADAM metallopeptidase domain 11)
- EPS8L1 (EPS8 signaling adaptor L1)
- PRCP (prolylcarboxypeptidase)
- C11orf71 (chromosome 11 open reading frame 71)
- SMNDC1 (survival motor neuron domain containing 1)
- ACTG1 (actin gamma 1)
- CST8 (cystatin 8)
- TNFSF11 (TNF superfamily member 11)
- CCL25 (C-C motif chemokine ligand 25)
- GABBR2 (gamma-aminobutyric acid type B receptor subunit 2)
- CA14 (carbonic anhydrase 14)
- ATF2 (activating transcription factor 2)
- GABARAPL1 (GABA type A receptor associated protein like 1)
- TSKU (tsukushi, small leucine rich proteoglycan)
- PTPN21 (protein tyrosine phosphatase non-receptor type 21)
- DSP (desmoplakin)
- CTNND2 (catenin delta 2)
- CCR6 (C-C motif chemokine receptor 6)
- DTNA (dystrobrevin alpha)
- EHD2 (EH domain containing 2)
- NPY (neuropeptide Y)
- APBB1 (amyloid beta precursor protein binding family B member 1)
- UGGT1 (UDP-glucose glycoprotein glucosyltransferase 1)
- NMT1 (N-myristoyltransferase 1)
- COL1A1 (collagen type I alpha 1 chain)
- CAPN10 (calpain 10)
- PSMA7 (proteasome 20S subunit alpha 7)
- HBB (hemoglobin subunit beta)
- ENTREP3 (endosomal transmembrane epsin interactor 3)
- ZBTB3 (zinc finger and BTB domain containing 3)
- E2F2 (E2F transcription factor 2)
- CSTF2T (cleavage stimulation factor subunit 2 tau variant)
- ARHGAP33 (Rho GTPase activating protein 33)
- UBE2C (ubiquitin conjugating enzyme E2 C)
- CAPN1 (calpain 1)
- DNAH6 (dynein axonemal heavy chain 6)
- CACNG4 (calcium voltage-gated channel auxiliary subunit gamma 4)
- APOBR (apolipoprotein B receptor)
- FERMT2 (FERM domain containing kindlin 2)

Down-regulated or lower (76):
- ATP2A3 (ATPase sarcoplasmic/endoplasmic reticulum Ca2+ transporting 3)
- SSTR3 (somatostatin receptor 3)
- SIKE1 (suppressor of IKBKE 1)
- MLN (motilin)
- COLGALT2 (collagen beta(1-O)galactosyltransferase 2)
- IFT81 (intraflagellar transport 81)
- CYP1A2 (cytochrome P450 family 1 subfamily A member 2)
- CACNA1I (calcium voltage-gated channel subunit alpha1 I)
- ATP8B2 (ATPase phospholipid transporting 8B2)
- REEP4 (receptor accessory protein 4)
- FLNA (filamin A)
- ARID5B (AT-rich interaction domain 5B)
- CRTAP (cartilage associated protein)
- PHGDH (phosphoglycerate dehydrogenase)
- IMPG1 (interphotoreceptor matrix proteoglycan 1)
- GJB5 (gap junction protein beta 5)
- TIMM9 (translocase of inner mitochondrial membrane 9)
- PPIB (peptidylprolyl isomerase B)
- GPATCH8 (G-patch domain containing 8)
- IGHM (immunoglobulin heavy constant mu)
- CA9 (carbonic anhydrase 9)
- XBP1 (X-box binding protein 1)
- ALDH3B1 (aldehyde dehydrogenase 3 family member B1)
- SOX11 (SRY-box transcription factor 11)
- CFAP410 (cilia and flagella associated protein 410)
- ALOX5AP (arachidonate 5-lipoxygenase activating protein)
- GAPDH (glyceraldehyde-3-phosphate dehydrogenase)
- ACBD3 (acyl-CoA binding domain containing 3)
- TDRD3 (tudor domain containing 3)
- FLT1 (fms related receptor tyrosine kinase 1)
- DAG1 (dystroglycan 1)
- H4C4 (H4 clustered histone 4)
- PKLR (pyruvate kinase L/R)
- CD164 (CD164 molecule)
- EID1 (EP300 interacting inhibitor of differentiation 1)
- PPP2R5D (protein phosphatase 2 regulatory subunit B'delta)
- PTPN13 (protein tyrosine phosphatase non-receptor type 13)
- DDR1 (discoidin domain receptor tyrosine kinase 1)
- BABAM2 (BRISC and BRCA1 A complex member 2)
- ETF1 (eukaryotic translation termination factor 1)
- HLA-DRA (major histocompatibility complex, class II, DR alpha)
- ABHD2 (abhydrolase domain containing 2, acylglycerol lipase)
- COPB2 (coat protein complex I subunit beta 2)
- PPID (peptidylprolyl isomerase D)
- KDELR2 (KDEL endoplasmic reticulum protein retention receptor 2)
- ADH5 (alcohol dehydrogenase 5 (class III), chi polypeptide)
- CALM1 (calmodulin 1)
- H2AC16 (H2A clustered histone 16)
- RREB1 (ras responsive element binding protein 1)
- APBA2 (amyloid beta precursor protein binding family A member 2)
- HBS1L (HBS1 like translational GTPase)
- PPP6R1 (protein phosphatase 6 regulatory subunit 1)
- INO80B (INO80 complex subunit B)
- ACO2 (aconitase 2)
- BGN (biglycan)
- GAP43 (growth associated protein 43)
- DYNLL1 (dynein light chain LC8-type 1)
- ASGR1 (asialoglycoprotein receptor 1)
- SLC22A1 (solute carrier family 22 member 1)
- HNRNPH2 (heterogeneous nuclear ribonucleoprotein H2)
- ACKR4 (atypical chemokine receptor 4)
- OSBPL7 (oxysterol binding protein like 7)
- RPA1 (replication protein A1)
- CPA2 (carboxypeptidase A2)
- DICER1 (dicer 1, ribonuclease III)
- CORIN (corin, serine peptidase)
- CETN3 (centrin 3)
- NPEPL1 (aminopeptidase like 1)
- IFI44L (interferon induced protein 44 like)
- GRK6 (G protein-coupled receptor kinase 6)
- DLK2 (delta like non-canonical Notch ligand 2)
- SYNRG (synergin gamma)
- PLXNA1 (plexin A1)
- OPLAH (5-oxoprolinase, ATP-hydrolysing)
- RAI14 (retinoic acid induced 14)
- CYP7B1 (cytochrome P450 family 7 subfamily B member 1)

Gene list: CPC014 HA1E 6H-BRD-K40175214-10.0
